BCL6 KD HUMAN GSE45838 CREEDSID GENE 1816 UP
Homo sapiens, ChEA3 benchmark signatures

Content: genes that go up after a single transcription factor is knocked out, knocked down or overexpressed (GEO study)

Genes (232):
IL17F, PSD3, PRSS12, FRY-AS1, NALF1-IT1, PLA2G4A, PRR32, FSCN3, HIGD1B, S1PR1, SYT3, IQGAP2, STATH, OR52K3P, CLIC2, FABP3P2, NMRAL2P, KCNJ1, KCNT2, PCDH11X, CXCR2, PYDC1, MYH16, LINGO2, CADM2-AS1,
IL27, SAG, ALDH1A3, AREG, ZNF501, EDDM3B, TSNAX-DISC1, ALLC, PLA1A, DIRAS2, NXPH1, FGD1, PRCD, KIF21B, OR2A4, PNLIP, LINC01352, TTTY10, ERVH48-1, BTBD3, TPTE, SLC35F4, CECR9, OR2B3, TMC4,
LDHAL6B, TTTY2, OR2W3, HTR3B, SLC6A1, FAM53B-AS1, IL33, BPI, NLRP9, CIMIP4, LINC01492, C7, AMY1A, AGRP, RAB17, NUP210L, CSMD3, STK32B, P2RX3, C2CD4A, ADGRL4, KLHL4, CCDC140, KRTAP1-1, CHRDL2,
KRTAP9-8, FBXW8, IMPG1, SCN9A, OR10J1, ADRA2C, SPESP1, GML, MAEL, TPTE2P2, CYS1, KRT75, RAD9B, SPINK1, GPR87, SFTA3, MPPED1, PTPRD-AS1, ULBP1, SOSTDC1, DZIP1L, TBX20, SH3GL2, LIPG, LINC00226,
DCAF4L1, LAMB2, ASIC5, UNGP2, S100A9, MBL2, DMGDH, TSPAN1, GAGE12C, CEACAM8, ANKRD20A3P, PROX2, LINC00102, SYNDIG1L, VASN, ADGRF2P, KCNH4, LINC00970, AMPH, LUZP4, LIX1, KRTAP4-7, TMEM196, LCN1, DYNLT5,
ONECUT1, DUSP21, LINC00973, PRSS55, ERC2, SPATA31A1, SP8, G0S2, WNT11, RASSF10, OR10C1, LRRC19, GREP1, SNORD114-3, ATP6V1G3, IL36R, VN1R3, KRTAP19-1, FAM187B, KHDC3L, OR8B8, HNRNPA3P1, ZNRF2P1, LINC01111, DEFB119,
IFNE, LNCAROD, NPW, TSPYL6, ARHGEF26-AS1, ESRG, CCDC144A, P2RY6, ALOX15, LINC00661, RPGRIP1, SPDYA, DAGLA, FMO9P, CALCB, HOXB2, TNNC2, LINC00529, IRGC, MSTN, APELA, NSG2, LHX8, DKK4, COLQ,
EHHADH, MAL2, LINC00632, RNF186, TSSK4, TDRD1, ASB15, LRRC74B, LINC00558, LGALS4, ZNF804A, CD69, ALX3, C5AR1, PHGR1, PGA4, RTL6, HCG9, OR7A17, SKAP1, NTS, H3C1, TECRL, OCM2, SERPINB2,
SPMIP11, FAR2P1, SLC13A5, TMEM26-AS1, LINC01094, FBXO39, NPY, TM4SF18, HOXD11, SPO11, IGFL1, DIAPH2-AS1, DCST2, AIRE, CNPY1, KRT77, HCAR3, SPTBN5, CYP24A1, LRRC71, SPTA1, CCK, NWD2, BEND7, FAM9B,
GLDC, DYDC1, MGAT4EP, TAS2R10, TRPM8, OR2B6, KRTAP5-9
